Organism: Homo sapiens
Source: Harmonizome dataset CM4AI KOLF21J CRISPRi Gene Perturbation Atlas
Set type: gene perturbation
Association: gene-gene perturbation associations by differential expression of gene A following perturbation of gene B
Measurement: gene expression by RNA-seq

Increased expression (240):
SLC5A1, COL9A2, TMEM40, DOK2, LGSN, EQTN, VCX3B, KCNRG, TEX101, ARL5C, SMYD1, APLN, NTRK2, CAMK2A, IL5RA, CPLX1, AIPL1, SLC36A2, SPATS1, BPIFC, CLEC2A, CSNK2A2IP, PTPN7, ORM2, NR2F2,
FAM9B, PAX4, LYVE1, ZC3H11B, ADTRP, LPO, IL17B, DPEP2, S100A3, SSTR1, EPPIN, CELA3B, EPS8L3, KLLN, SLC30A4, CPLX3, HMX3, OR5A2, MRC1, PTGS2, FAM216B, NAA11, FRG2B, COPZ2, CLEC5A,
RGPD4, SPNS2, CXCL1, TAL2, HEATR6, GNLY, OR2T8, FIMP1, TMPRSS4, PIRT, SERPINA1, SPATA25, OSTN, GPR85, SPI1, GPX5, CPNE8-AS1, H2BK1, CD8B2, DNAAF6, SPEM2, GARIN1A, CBLIF, CCN3, LRRC72,
OOSP1, FABP9, PDILT, SRMS, ALB, SLC6A7, SLC6A2, ROBO4, SERPINA12, RAET1E, FPR3, PGA5, ATP2B3, CDSN, ZNF257, C1orf162, CHRD, TNFRSF17, SPATA31G1, DRC5, TREH, MUC12, EDN3, KISS1, PCDH19,
CATIP, AKR1B15, TFAP2A, PCDHGB4, CABP7, PHOSPHO1, SPATA9, CTXN3, SPATA32, KLK7, KCNV1, ISL2, NXNL1, HTR1E, CGB7, C22orf42, ANKRD63, GCOM1, S100Z, CRYBB2, BAHCC1, NUPR1, COX7B2, DPRX, AQP8,
CERKL, CCL17, MS4A7, VSTM5, ARL13A, CD8A, PCDHAC2, FOXP3, PSMA8, EIF3CL, PCDH20, LMX1B, SYT5, LY6G6C, FOXS1, XCR1, TRIM15, TAS2R42, HLA-DQB2, IFITM10, GPR17, CD80, ASAH2, CIDEA, F13B,
NCR1, SMIM17, LRRC74A, CLCA2, OR1B1, CLCA1, LRRC25, KCNA7, ZC3H12D, RHAG, PSORS1C1, PRB3, PTGES3L, FAM181B, PCDHAC1, HES4, HMGA1, PUSL1, C17orf78, FAM133A, REEP1, RANBP2, SYT13, KLF12, PPP1R15A,
GPS2, MRPL16, RCC1L, STN1, CAPS2, C3orf18, NBEAL1, KIF2C, ZMYND8, ZNF282, NCBP2, CNTFR, LCP2, BRINP3, DDX4, BDKRB2, C16orf89, EVPL, KCTD21, SCRG1, ERAS, C1orf53, SH2D4B, BTN1A1, ZDHHC6,
ATP12A, RAB18, SNRPD1, ERVW-1, SPATA33, ABCC11, ZWINT, CD226, ERI3, CIART, C1orf54, SAP25, TNFAIP8L2-SCNM1, MRPS33, ARSB, GPR135, FDXR, NSUN5, MNMIP1, NIPSNAP3A, ST13, FNBP1, UGGT1, SEPTIN2, STAC,
CERT1, CLMP, ZNF441, GRIP1, CD44, LY6E, NLRC4, TSHR, SYNGR1, PRP4K, ADGRL4, JAK1, TM7SF3, AARS1, HPRT1

Decreased expression (112):
LY6G5C, ANXA1, AADACL4, GRIN1, CDC20B, SLC16A11, RASL10A, LOC107986837, ALDH3B1, PLSCR2, AKR1C2, C6orf58, GABRA4, ACKR3, F13A1, CRYGN, STEAP4, ASCL5, FAM209B, ARHGDIG, PROZ, PCP4L1, UBE2QL1, UBE2L5, PRDM6,
SLC36A3, GPR83, TUBB2B, PCDHA3, GTF2A1L, IRF4, HAL, CCR6, RIBC2, PHLPP2, FGF14, SELENOO, SHPK, NOL3, C6orf141, MYH3, PGAM2, TMEM181, DIABLO, HS6ST1, ITGB3BP, RAB5A, RALYL, C18orf54, NR4A1,
TTLL1, OPRD1, MCRIP2, ALDH7A1, FGF4, CEACAM19, RASGEF1B, LDHD, OGFR, BRAF, CALM2, ULBP3, MOG, FBXL4, SMAGP, MRPL53, YWHAQ, ICAM1, ZNF547, B3GAT3, PRPH2, ATP10B, TTPA, LYG2, ABCF2,
TET3, SLC41A2, NID1, CALU, KCTD19, CABYR, IFI16, CHRNA3, HUNK, ANKS6, ARL9, PPP1R42, TOM1L1, PLA2G4C, TRAM2, GEMIN4, ADPRH, CNGA4, PRAM1, PRPF38B, CLSTN3, MLXIP, HEATR5A, TLN2, ABLIM1,
NPAS2, CDK15, FAM171A1, ERAL1, CLN6, HNRNPA2B1, THAP1, CPNE8, POFUT1, TOR1A, PPP1R1C, SLC25A20

Set: LIN54
lin-54 DREAM MuvB core complex component. LIN54 is a component of the LIN, or DREAM, complex, an essential regulator of cell cycle genes (Schmit et al., 2009 [PubMed 19725879]).[supplied by OMIM, Dec 2010] (NCBI Entrez Gene Database, 132660)
